Gene set: BRD-K07691486_roscovitine_BT20_24_h_3.33_um
Species: Homo sapiens
Database: Harmonizome dataset LINCS L1000 CMAP Signatures of Differentially Expressed Genes for Small Molecules
Set type: small molecule perturbation
Association: gene-small molecule associations by differential expression of gene following small molecule perturbation
Measurement: gene expression by L1000 assay

Increased expression (26):
1060P11.3, AKAP12, AKR1B1, CITED2, ENO2, EREG, GPX3, HLA-DQA1, HLA-DQB1, HSPB8, KLF4, KLK11, KRAS, LCN2, MFHAS1, MNAT1, NID2, PAX8, PRUNE2, S100A7, SERPINB3, SERPINB4, SLC25A14, SLC3A1, SLC4A4,
SULF1

Decreased expression (30):
- A2M (alpha-2-macroglobulin)
- ASPH (aspartate beta-hydroxylase)
- ASPN (asporin)
- CD55 (CD55 molecule (Cromer blood group))
- CD99 (CD99 molecule (Xg blood group))
- CREM (cAMP responsive element modulator)
- FKBP5 (FKBP prolyl isomerase 5)
- GNAS (GNAS complex locus)
- GNLY (granulysin)
- HBB (hemoglobin subunit beta)
- IFITM3 (interferon induced transmembrane protein 3)
- IRS2 (insulin receptor substrate 2)
- LUM (lumican)
- MCL1 (MCL1 apoptosis regulator, BCL2 family member)
- OLFM1 (olfactomedin 1)
- PEG10 (paternally expressed 10)
- RGCC (regulator of cell cycle)
- SELENOP (selenoprotein P)
- SERPINA1 (serpin family A member 1)
- SFTPA2 (surfactant protein A2)
- SLC12A2 (solute carrier family 12 member 2)
- TACSTD2 (tumor associated calcium signal transducer 2)
- TGM2 (transglutaminase 2)
- THBS1 (thrombospondin 1)
- TIMP1 (TIMP metallopeptidase inhibitor 1)
- TM4SF1 (transmembrane 4 L six family member 1)
- TREM1 (triggering receptor expressed on myeloid cells 1)
- TSPAN13 (tetraspanin 13)
- WASHC4 (WASH complex subunit 4)
- ZYX (zyxin)
